Gene set: Genes Down-Regulated In Influence Of Hdac4 Reduction On Expression In 9 Wk R6/2 HD Mice GSE38218
Species: Mus musculus
Database: Enrichr library HDSigDB Mouse 2021
Study: GSE38218
Set type: gene signatures collected for Huntington's disease research
Resource: https://www.hdinhd.org/

Genes (287):
Gls Pabpn1 Cdkn1b Zeb1 Ltn1 Ampd2 Itsn2 Ylpm1 Prrx1 Thbs1 Sowaha Snap23 Ccdc177 Lrrtm2 Gabrg3 Madd Necab1 Hectd1 Xiap Birc6 Xpr1 Odf2 Pcdh17 Golga1 Pik3cd
Smarca2 Capn7 Zbtb4 Insm1 Zmym2 Acer2 Ralgapa1 Cwc22rt1 Smg6 Fam199x Glcci1 Serinc3 Gdap1 Wnt5a Mtf2 Cnot4 Cep350 Maf Tle1 Nrip1 Brd1 Kif1b Rapgef6 Anks1b Cbx5
Vma21 Adgrf5 Slc7a11 Cdkl2 Alcam Usp34 Bicc1 Tbl1xr1 Syncrip Osbpl9 Tbl1x Pum1 Scaf4 Cdh8 Pml Spef2 Gpatch8 Chd6 Rpgr Eif3a Slf1 Fbxo33 Clip1 Apc Auts2
St3gal2 Ccnh Flrt3 Osbpl6 B3galt1 Cers4 Pten Zup1 Cpeb4 Sox11 Rph3a Dnajc14 Rbm39 Nedd4l Pde10a Nav3 Tanc2 Mga Lrp1b Zkscan8 Nlgn1 Dmd Fam91a1 Smim10l1 Gcc2
Wdr53 Mbnl1 Mfap3l Zswim6 Magi2 Spred1 Scoc Wipf2 Fam20b Ktn1 Snrnp48 Pcdhb20 Helz Gin1 Plxnc1 Usp1 Creb1 Atrx Cdkl3 Adgrl3 Katnbl1 Dtna Ro60 Braf Mmut
Hdac4 Snx13 Celf2 Golm2 Slc9a7 Parva Secisbp2l Ash1l Tcaf1 Snx6 Prox1 Nisch Hspa5 Vps41 Cabin1 Shox2 Calb1 Pmpcb N4bp1 Chchd3 Bclaf1 Fgfr1op2 Smc6 Arid4b Lrp6
Enox1 Rasa1 Zbtb20 Pknox1 Hook3 Rufy3 Yy1 Tgfbi Cul3 Sh3kbp1 Ints9 Naa35 Cdk12 Usp48 Fzd3 Dusp16 Lipa Ago3 Stk25 Rasal2 Dusp18 Ccnd2 Syt1 Fus Sema3a
Cd2ap Pcm1 Ube3a Specc1l Arhgap29 Usp45 Mfsd6 Hnrnpa2b1 Nedd4 Sf3b1 Bzw2 Kcnq1ot1 Mllt10 Kif1a Kat2b Tra2a Scn2a Naa16 Eif4g1 Lztfl1 Tulp4 Prpf4b Gprin3 Yeats2 Dst
Bptf Fgd4 Kmt2a Nell2 Rorb Tmod3 Agfg1 Ston1 Ank3 Ncoa7 Baz1b Rbl2 Nceh1 Malat1 Rpusd2 Wdfy3 Hey2 Usp7 Nrcam Abcf1 Rps15a Btbd8 Cald1 Wdr12 Prrc2c
Hspa4l Chd2 Pbrm1 Taok1 Klf7 Dzip3 Usp8 Sfpq Igf1r Wasl Prpf39 Rock1 Abhd15 Gpc6 Zxdb Bdp1 Rgs7bp Ggnbp2 Ppm1l Cntrl Dscam Brd8 Mib1 Pcdh19 Abcd2
Stxbp1 Plekha5 Stk39 Smc4 Ptprf Nr2c2 Nbeal1 Dnttip2 Pex1 Peli1 Tmem86b Cntd1 Usp40 Dimt1 Diaph2 Inpp5f Taok3 Itga4 Fbxo3 Sarnp Mbtd1 C3ar1 Plaa Crebbp Zc3h15
Hnrnpa3 Ptprt Srrm1 Eif5b Pcsk2 Luc7l Adgrl2 Ubr1 Phax Col13a1 Eif2s2 Pnisr
